Organism: Homo sapiens
Source: Enrichr library LINCS L1000 Chem Pert
Set type: genes differentially expressed after treatment with a drug or compound
Resource: https://clue.io/

Up-regulated or higher (63):
- ABCF2 (ATP binding cassette subfamily F member 2)
- ADCY2 (adenylate cyclase 2)
- ADH5 (alcohol dehydrogenase 5 (class III), chi polypeptide)
- AGPAT2 (1-acylglycerol-3-phosphate O-acyltransferase 2)
- AKR1C2 (aldo-keto reductase family 1 member C2)
- ALPG (alkaline phosphatase, germ cell)
- ASRGL1 (asparaginase and isoaspartyl peptidase 1)
- BEX4 (brain expressed X-linked 4)
- BHMT2 (betaine--homocysteine S-methyltransferase 2)
- C1orf116 (chromosome 1 open reading frame 116)
- C2CD5 (C2 calcium dependent domain containing 5)
- C5 (complement C5)
- CACNG4 (calcium voltage-gated channel auxiliary subunit gamma 4)
- CACNG5 (calcium voltage-gated channel auxiliary subunit gamma 5)
- CAPN9 (calpain 9)
- CBLL1 (Cbl proto-oncogene like 1)
- CCDC25 (coiled-coil domain containing 25)
- CCND2 (cyclin D2)
- CD40 (CD40 molecule)
- CEP104 (centrosomal protein 104)
- COL2A1 (collagen type II alpha 1 chain)
- CPA4 (carboxypeptidase A4)
- CRLF2 (cytokine receptor like factor 2)
- CROCC (ciliary rootlet coiled-coil, rootletin)
- CRTC3 (CREB regulated transcription coactivator 3)
- CRY2 (cryptochrome circadian regulator 2)
- CYP2E1 (cytochrome P450 family 2 subfamily E member 1)
- CYP2J2 (cytochrome P450 family 2 subfamily J member 2)
- CYP2W1 (cytochrome P450 family 2 subfamily W member 1)
- DCAF10 (DDB1 and CUL4 associated factor 10)
- DNAH9 (dynein axonemal heavy chain 9)
- DNMT3L (DNA methyltransferase 3 like)
- DYNC2LI1 (dynein cytoplasmic 2 light intermediate chain 1)
- ELF5 (E74 like ETS transcription factor 5)
- ERLIN1 (ER lipid raft associated 1)
- FBXO9 (F-box protein 9)
- GRID2 (glutamate ionotropic receptor delta type subunit 2)
- H2BC4 (H2B clustered histone 4)
- ITGA2 (integrin subunit alpha 2)
- JUN (Jun proto-oncogene, AP-1 transcription factor subunit)
- KLHL26 (kelch like family member 26)
- LINC03124 (long independently transcribed non-coding RNA 3124)
- MAIP1 (matrix AAA peptidase interacting protein 1)
- PCDH7 (protocadherin 7)
- PTK2B (protein tyrosine kinase 2 beta)
- RAD50 (RAD50 double strand break repair protein)
- RBM15B (RNA binding motif protein 15B)
- RRP8 (ribosomal RNA processing 8)
- RSU1 (Ras suppressor protein 1)
- RTN3 (reticulon 3)
- SLC22A1 (solute carrier family 22 member 1)
- SNCA (synuclein alpha)
- TAF1A (TATA-box binding protein associated factor, RNA polymerase I subunit A)
- THAP11 (THAP domain containing 11)
- UBE2C (ubiquitin conjugating enzyme E2 C)
- XK (X-linked Kx blood group antigen, Kell and VPS13A binding protein)
- ZNF839 (zinc finger protein 839)
- ZNF84 (zinc finger protein 84)
- ZNF93 (zinc finger protein 93)
- ZNHIT1 (zinc finger HIT-type containing 1)
- ZNRF4 (zinc and ring finger 4)
- ZP2 (zona pellucida glycoprotein 2)
- ZRSR2 (zinc finger CCCH-type, RNA binding motif and serine/arginine rich 2)

Down-regulated or lower (12):
ATF1, C19orf53, CALM1, CCL5, CLINT1, CPNE6, DUSP7, FZD1, GLI2, HNRNPH3, KARS1, TIMM9

Gene list: CPC006 PC3 24H-hki-272-10.0
